Perturbed factor: Atf3 (DataSet_11_007)
Species: Mus musculus
Database: KnockTF
Method: differential expression after knockdown or knockout of a transcription factor or cofactor; direction is not given

Most changed genes, in the source's order (200):
Tiam2, Fnip2, Efna2, Mtus2, Prg2, Pcdha11, Pcyox1l, Cat, 2610028H24Rik, Map6d1, Krt222, Ptpn5, Ifit1, Pard6g, Pou2af1, Adcy6, Mylpf, Gbp2, Or51t4, Aimp1, Adra1b, Isg15, Gm9376, Nkx2-9, Vsig4,
Klhl32, Hoxc13, Synj2bp, Or7h8, Tnip1, BC061237, Pura, Xpnpep1, Itga2b, Xirp2, Sqstm1, Flrt1, Ndufb2, Cxcl12, Igll1, Arfgap1, H2-Q8, Chadl, Fkbp5, Mapt, Caln1, Cd79a, Akt1, Ltv1, Afap1,
Pik3ip1, Polr2e, Tbxas1, Tyk2, Or5t18, Bcdin3d, Hemk2, Fstl1, Bag1, Tlr4, Col6a1, Tdh, Pgd, Cd74, Ciita, Igfbpl1, Ndufv2, Phgdh, Usp18, Clec4a3, Taf7l, Dmrt2, Cd79b, Spib, Tbx5,
Or8c20, Slc30a8, Htra1, Oxct2b, Slc35e2, Katnal1, Bmp8a, Gsdma2, Mgl2, Duoxa1, Tmem68, BC147527, Adamts5, Hyal4, H2-Eb1, Wif1, Gm5878, Ccdc59, Cdc27, Pten, Igfbp5, Drc2, Efemp2, Sec14l4, Acsf2,
Mndal, Skor1, Igtp, Ltbp2, Arl5c, Aass, Serping1, Pdcd11, Fbxo39, Mxra8, Slc38a1, Slc25a29, Rarres1, Clstn1, Slfn8, Bglap2, Gpx3, Nop56, Lmnb1, Col1a2, Tpst2, Ear7, Fras1, 9930111J21Rik1, Megf8,
Fam53b, Scn3b, 9330188P03Rik, Rab36, Zfp618, Krt6a, Rrbp1, Timd4, Hsp90b1, Kcnj13, Vmo1, Tmt1a2, Cpne5, Rsad2, 6030458C11Rik, Cr2, Vldlr, Oas1a, AY074887, St6galnac4, Fastkd1, Ddo, Tubb6, Parm1, Cfh,
Siglech, 6330415B21Rik, Bend7, Lck, Flt4, Ippk, Zfp606, Otog, Trex1, Cmpk2, Tbx22, Gap43, Scube1, Gm7694, Gpt, Stfa3, Ermap, Eid1, Dusp1, Ckb, Cyp26b1, Slc34a1, Slfn9, Gimap8, Zfp946,
Zfp37, Akap12, Ms4a4c, Tmem178, Sftpd, Arsj, Bex4, Gata1, Bacc1, Ptprf, Rcor3, E4f1, Gadl1, 2610318N02Rik, Lypla1, Gm5820, Tead1, Pdgfrb, Acad10, Itpr3, Nppa, Ngf, Or5p4, Kif12, Zfp114
